Organism: Homo sapiens
Source: Harmonizome dataset Tahoe Therapeutics Tahoe 100M Perturbation Atlas
Set type: drug perturbation
Association: gene-drug perturbation associations by differential expression of gene following drug perturbation
Measurement: gene expression by RNA-seq

Increased expression (100):
AKAP12, ASPH, IMMP2L, NAMPT, PRRC2C, KMT2E, ELL2, TRIO, PTMA, NFKBIA, FTL, WAC, USP9X, MT2A, PCBP2, GLS2, SEPTIN9, GOLGB1, H3-3B, CADM1, MCL1, RAB7A, NPM1, DENND5A, SRSF11,
HMGA2, FNDC3B, SPAG9, ABI1, TANC2, SYNE2, FAM13A, CSNK1A1, MYH9, SRRM2, VIM, KANSL1, BIRC6, P4HB, KTN1, DNAJC5, MATR3, DSCAM, TSC22D2, ESYT2, ABTB2, B2M, HLA-B, HELZ, RLF,
PCDH9, NAV2, FMNL2, UBR3, PITPNC1, PPP1R15A, SERPINE1, BRAF, ADM, TMSB10, SIPA1L3, REV3L, DDIT4, ERO1A, THRAP3, EIF3A, COPA, ZC3H11A, THSD4, ZCCHC7, HBP1, MYO10, STC1, FNIP1, HSPD1,
WNK1, CCNI, OGA, MORF4L2, ARIH1, MMAB, ANKRD12, DTNA, TAF1D, TAS2R14, KDM6A, TAF15, LAMB3, RASA2, LRRFIP1, PRELID2, SPATS2L, APP, CRIM1, DYNC1H1, ITGA2, TTC3, ZFHX3, SBF2, CAMK2D

Decreased expression (100):
- CD2AP (CD2 associated protein)
- ANKHD1 (ankyrin repeat and KH domain containing 1)
- P4HA1 (prolyl 4-hydroxylase subunit alpha 1)
- TENM3 (teneurin transmembrane protein 3)
- PDE4D (phosphodiesterase 4D)
- ACTG1 (actin gamma 1)
- GPC6 (glypican 6)
- ROBO2 (roundabout guidance receptor 2)
- VMP1 (vacuole membrane protein 1)
- TRPS1 (transcriptional repressor GATA binding 1)
- SMYD3 (SET and MYND domain containing 3)
- NCOA1 (nuclear receptor coactivator 1)
- MAML2 (mastermind like transcriptional coactivator 2)
- IGFBP3 (insulin like growth factor binding protein 3)
- ZMYM2 (zinc finger MYM-type containing 2)
- ZBTB20 (zinc finger and BTB domain containing 20)
- EXT1 (exostosin glycosyltransferase 1)
- SLC5A3 (solute carrier family 5 member 3)
- SMG6 (SMG6 nonsense mediated mRNA decay factor)
- DDX17 (DEAD-box helicase 17)
- KIAA1217 (KIAA1217)
- BTBD9 (BTB domain containing 9)
- SPARC (secreted protein acidic and cysteine rich)
- HSPA5 (heat shock protein family A (Hsp70) member 5)
- ERBB2 (erb-b2 receptor tyrosine kinase 2)
- ZNF148 (zinc finger protein 148)
- RB1CC1 (RB1 inducible coiled-coil 1)
- MAP4 (microtubule associated protein 4)
- EIF4G3 (eukaryotic translation initiation factor 4 gamma 3)
- FYN (FYN proto-oncogene, Src family tyrosine kinase)
- CDC42BPA (CDC42 binding protein kinase alpha)
- COPB2 (coat protein complex I subunit beta 2)
- LRBA (LPS responsive beige-like anchor protein)
- PAN3 (poly(A) specific ribonuclease subunit PAN3)
- AHNAK (AHNAK nucleoprotein)
- RPLP0 (ribosomal protein lateral stalk subunit P0)
- ATP2B1 (ATPase plasma membrane Ca2+ transporting 1)
- SENP6 (SUMO specific peptidase 6)
- YWHAZ (tyrosine 3-monooxygenase/tryptophan 5-monooxygenase activation protein zeta)
- FOXO3 (forkhead box O3)
- MARCHF6 (membrane associated ring-CH-type finger 6)
- PSD3 (pleckstrin and Sec7 domain containing 3)
- MYO1D (myosin ID)
- ITGB1 (integrin subunit beta 1)
- LDHA (lactate dehydrogenase A)
- UBR5 (ubiquitin protein ligase E3 component n-recognin 5)
- RAB2A (RAB2A, member RAS oncogene family)
- PKM (pyruvate kinase M1/2)
- RPL32 (ribosomal protein L32)
- ROBO1 (roundabout guidance receptor 1)
- PRKAR1A (protein kinase cAMP-dependent type I regulatory subunit alpha)
- BRIP1 (BRCA1 interacting DNA helicase 1)
- GMDS (GDP-mannose 4,6-dehydratase)
- NFAT5 (nuclear factor of activated T cells 5)
- USP15 (ubiquitin specific peptidase 15)
- PTPN12 (protein tyrosine phosphatase non-receptor type 12)
- RALGAPA2 (Ral GTPase activating protein catalytic subunit alpha 2)
- PPFIA1 (PPFI scaffold protein A1)
- SNX14 (sorting nexin 14)
- HDLBP (high density lipoprotein binding protein)
- DLG1 (discs large MAGUK scaffold protein 1)
- ACTN4 (actinin alpha 4)
- PUM1 (pumilio RNA binding family member 1)
- MBD5 (methyl-CpG binding domain protein 5)
- RAD51B (RAD51 paralog B)
- ZNF644 (zinc finger protein 644)
- PEG10 (paternally expressed 10)
- FBXO11 (F-box protein 11)
- PTPN14 (protein tyrosine phosphatase non-receptor type 14)
- SEC31A (SEC31 homolog A, COPII component)
- UTRN (utrophin)
- PATJ (PATJ crumbs cell polarity complex component)
- RERE (arginine-glutamic acid dipeptide repeats)
- MYCBP2 (MYC binding protein 2)
- LUC7L3 (LUC7 like 3 pre-mRNA splicing factor)
- TNS3 (tensin 3)
- CXCL8 (C-X-C motif chemokine ligand 8)
- FAM162A (family with sequence similarity 162 member A)
- MBNL2 (muscleblind like splicing regulator 2)
- SQSTM1 (sequestosome 1)
- PSME4 (proteasome activator subunit 4)
- IRF2BP2 (interferon regulatory factor 2 binding protein 2)
- GAPDH (glyceraldehyde-3-phosphate dehydrogenase)
- TAX1BP1 (Tax1 binding protein 1)
- TPT1 (tumor protein, translationally-controlled 1)
- POLR2A (RNA polymerase II subunit A)
- STAT1 (signal transducer and activator of transcription 1)
- AUTS2 (activator of transcription and developmental regulator AUTS2)
- DUSP6 (dual specificity phosphatase 6)
- CANX (calnexin)
- SUCO (SUN domain containing ossification factor)
- CDKAL1 (CDKAL1 threonylcarbamoyladenosine tRNA methylthiotransferase)
- SSH1 (slingshot protein phosphatase 1)
- N4BP2L2 (NEDD4 binding protein 2 like 2)
- ANXA2 (annexin A2)
- NBEAL1 (neurobeachin like 1)
- PPP3CA (protein phosphatase 3 catalytic subunit alpha)
- RICTOR (RPTOR independent companion of MTOR complex 2)
- RPS8 (ribosomal protein S8)
- SND1 (staphylococcal nuclease and tudor domain containing 1)

Gene set: Darolutamide_NCI-H596
Darolutamide perturbation in NCI-H596 cell line (Tahoe Therapeutics)
